GSE120429 D316A Mm CDiet SubcutWAT
Homo sapiens, Enrichr library Diabetes Perturbations GEO 2022

Study: GSE120429
Set type: genes differentially expressed in disease samples or models against controls
Resource: https://appyters.maayanlab.cloud/#/Gene_Expression_T2D_Signatures

Up-regulated or higher (149):
BLK, SLAMF6, HSH2D, TRIM7, CD4, TLR1, LCK, BCL11A, NTRK1, FCRLA, RAC2, CDHR1, IL21R, MAP3K9, FCRL1, MYBPC2, CACNA1I, BTNL2, CCL19, MZB1, CTSE, NUP210, CYFIP2, CARD11, LAT,
CHST4, DSC3, HAAO, AKNA, CNR2, CD6, SCML4, ARHGAP4, ADGRG5, KCNG1, DUSP2, HAVCR1, NFKBID, SRPK3, IL2RG, SLC16A5, ADGRB2, FAAH, IL4I1, CACNA2D4, SELL, CXCR5, FAM78A, DSCAML1, TREML2,
TRIM59, KIF21B, SAMD11, DAPL1, VIPR1, CCR6, TCERG1L, SCN4A, LMNTD2, CELSR1, TNFRSF13C, DNAH8, AMPD1, IL7R, SLAIN1, GPR18, OSM, CD19, TNFSF8, GPR183, TIMD4, TRAF3IP3, CORO1A, CD5, CXCL13,
FCMR, MYO16, TNF, B3GNT5, ITK, ST6GALNAC1, LRP8, IZUMO1R, ART4, SH2D2A, PGLYRP2, CD37, CEACAM16, CHST3, SASH3, EZR, IL9R, STAB2, GREM1, TNFSF11, LEF1, POU2F2, NSG2, B4GALNT1, INSM1,
MARCO, ZAP70, PAX5, GAL3ST2, TBC1D10C, CD79A, CD79B, POU2AF1, MS4A1, CD3E, PTPN6, ROBO2, CR2, TCF7, MYO1G, IL22RA2, AIRE, COLQ, HES5, CCR7, FMNL1, SPIB, SV2A, EDARADD, DTX1,
CD22, KLHL14, GDPD3, FCHO1, IKZF3, BTLA, FOXP3, RASAL1, ATCAY, RUNX3, CPNE4, GPR132, PSD4, TMEM163, PIK3CD, LTB, RASAL3, GRAP2, LAX1, ACAP1, IL12A, GALNT6, PACSIN1, SIDT1
